CRCGN012_HEPG2_24H:I23
Homo sapiens, Harmonizome dataset Carcinogenome Chemical Perturbation Carcinogenicity Signatures

cyclosporin-a 1.25 um perturbation at 24 h in HEPG2 (Carcinogenome)

Set type: small molecule perturbation
Association: gene-small molecule perturbation associations by differential expression of gene following small molecule perturbation
Measurement: gene expression by L1000 assay

Increased expression (28):
- E2F2 (E2F transcription factor 2)
- CSK (C-terminal Src kinase)
- NUCB2 (nucleobindin 2)
- ADRB2 (adrenoceptor beta 2)
- MLLT11 (MLLT11 transcription factor 7 cofactor)
- CBR3 (carbonyl reductase 3)
- UBQLN2 (ubiquilin 2)
- NOTCH1 (notch receptor 1)
- RPL39L (ribosomal protein L39 like)
- TEX10 (testis expressed 10)
- NUDT9 (nudix hydrolase 9)
- WDR7 (WD repeat domain 7)
- GATA3 (GATA binding protein 3)
- P4HTM (prolyl 4-hydroxylase, transmembrane)
- EVL (Enah/Vasp-like)
- DIPK1A (divergent protein kinase domain 1A)
- HSPA1A (heat shock protein family A (Hsp70) member 1A)
- LYN (LYN proto-oncogene, Src family tyrosine kinase)
- ABCC5 (ATP binding cassette subfamily C member 5)
- CHN1 (chimerin 1)
- INPP4B (inositol polyphosphate-4-phosphatase type II B)
- NOL3 (nucleolar protein 3)
- BZW2 (basic leucine zipper and W2 domains 2)
- MNAT1 (MNAT1 component of CDK activating kinase)
- HYOU1 (hypoxia up-regulated 1)
- GPER1 (G protein-coupled estrogen receptor 1)
- IKBKE (inhibitor of nuclear factor kappa B kinase subunit epsilon)
- ELAPOR1 (endosome-lysosome associated apoptosis and autophagy regulator 1)

Decreased expression (20):
- IARS2 (isoleucyl-tRNA synthetase 2, mitochondrial)
- PCCB (propionyl-CoA carboxylase subunit beta)
- ZMIZ1 (zinc finger MIZ-type containing 1)
- CNDP2 (carnosine dipeptidase 2)
- ZNF586 (zinc finger protein 586)
- PLEKHJ1 (pleckstrin homology domain containing J1)
- ST6GALNAC2 (ST6 N-acetylgalactosaminide alpha-2,6-sialyltransferase 2)
- YTHDF1 (YTH N6-methyladenosine RNA binding protein F1)
- RPS4Y1 (ribosomal protein S4 Y-linked 1)
- CAB39 (calcium binding protein 39)
- SPAG4 (sperm associated antigen 4)
- NT5DC2 (5'-nucleotidase domain containing 2)
- HMG20B (high mobility group 20B)
- NFKBIA (NFKB inhibitor alpha)
- ABCF3 (ATP binding cassette subfamily F member 3)
- NUP93 (nucleoporin 93)
- NRIP1 (nuclear receptor interacting protein 1)
- FAM174C (family with sequence similarity 174 member C)
- RNF167 (ring finger protein 167)
- GNA11 (G protein subunit alpha 11)
